Gene set: Tirabrutinib (hydrochloride)_RPMI-7951
Species: Homo sapiens
Database: Harmonizome dataset Tahoe Therapeutics Tahoe 100M Perturbation Atlas
Description: Tirabrutinib (hydrochloride) perturbation in RPMI-7951 cell line (Tahoe Therapeutics)
Set type: drug perturbation
Association: gene-drug perturbation associations by differential expression of gene following drug perturbation
Measurement: gene expression by RNA-seq

Increased expression (100):
- FN1 (fibronectin 1)
- MYH9 (myosin heavy chain 9)
- SOD2 (superoxide dismutase 2)
- HSP90AB1 (heat shock protein 90 alpha family class B member 1)
- FTH1 (ferritin heavy chain 1)
- GOLGA4 (golgin A4)
- EEF2 (eukaryotic translation elongation factor 2)
- POTEF (POTE ankyrin domain family member F)
- VEGFA (vascular endothelial growth factor A)
- TGM2 (transglutaminase 2)
- CXCL8 (C-X-C motif chemokine ligand 8)
- PABPC1 (poly(A) binding protein cytoplasmic 1)
- ZNF292 (zinc finger protein 292)
- SERPINE1 (serpin family E member 1)
- GARS1 (glycyl-tRNA synthetase 1)
- CENPF (centromere protein F)
- HNRNPA2B1 (heterogeneous nuclear ribonucleoprotein A2/B1)
- BHLHE40 (basic helix-loop-helix family member e40)
- MSN (moesin)
- NAMPT (nicotinamide phosphoribosyltransferase)
- FNDC3B (fibronectin type III domain containing 3B)
- SPTBN1 (spectrin beta, non-erythrocytic 1)
- PPP1R15A (protein phosphatase 1 regulatory subunit 15A)
- COPA (coat protein complex I subunit alpha)
- COL6A1 (collagen type VI alpha 1 chain)
- TNIP1 (TNFAIP3 interacting protein 1)
- PLEC (plectin)
- UBA6 (ubiquitin like modifier activating enzyme 6)
- YWHAZ (tyrosine 3-monooxygenase/tryptophan 5-monooxygenase activation protein zeta)
- TPX2 (TPX2 microtubule nucleation factor)
- FXR1 (FMR1 autosomal homolog 1)
- CCNL1 (cyclin L1)
- TRA2A (transformer 2 alpha homolog)
- BNIP3L (BCL2 interacting protein 3 like)
- UBR5 (ubiquitin protein ligase E3 component n-recognin 5)
- FLNA (filamin A)
- GLS2 (glutaminase 2)
- CALU (calumenin)
- QKI (QKI, KH domain containing RNA binding)
- ARIH1 (ariadne RBR E3 ubiquitin protein ligase 1)
- SPAG9 (sperm associated antigen 9)
- CSDE1 (cold shock domain containing E1)
- NUP58 (nucleoporin 58)
- TMEM39A (transmembrane protein 39A)
- NOP58 (NOP58 ribonucleoprotein)
- HSPA5 (heat shock protein family A (Hsp70) member 5)
- THBS1 (thrombospondin 1)
- RAD23B (RAD23 nucleotide excision repair protein B)
- HIF1A (hypoxia inducible factor 1 subunit alpha)
- WDR43 (WD repeat domain 43)
- DNAJC5 (DnaJ heat shock protein family (Hsp40) member C5)
- YWHAQ (tyrosine 3-monooxygenase/tryptophan 5-monooxygenase activation protein theta)
- HNRNPU (heterogeneous nuclear ribonucleoprotein U)
- SETD5 (SET domain containing 5)
- DSCAM (DS cell adhesion molecule)
- YBX1 (Y-box binding protein 1)
- TMF1 (TATA element modulatory factor 1)
- PDPK1 (3-phosphoinositide dependent protein kinase 1)
- GBE1 (1,4-alpha-glucan branching enzyme 1)
- PSMD14 (proteasome 26S subunit, non-ATPase 14)
- SEC23A (SEC23 homolog A, COPII component)
- SUPT5H (SPT5 homolog, DSIF elongation factor subunit)
- TOP2A (DNA topoisomerase II alpha)
- RAB7A (RAB7A, member RAS oncogene family)
- HNRNPA1 (heterogeneous nuclear ribonucleoprotein A1)
- EIF4G1 (eukaryotic translation initiation factor 4 gamma 1)
- PSME4 (proteasome activator subunit 4)
- HMGB2 (high mobility group box 2)
- HNRNPA3 (heterogeneous nuclear ribonucleoprotein A3)
- RNF145 (ring finger protein 145)
- GNL3 (G protein nucleolar 3)
- HDLBP (high density lipoprotein binding protein)
- TFG (trafficking from ER to golgi regulator)
- SFPQ (splicing factor proline and glutamine rich)
- FOSB (FosB proto-oncogene, AP-1 transcription factor subunit)
- SEC31A (SEC31 homolog A, COPII component)
- ANKRD11 (ankyrin repeat domain 11)
- GFPT1 (glutamine--fructose-6-phosphate transaminase 1)
- MATR3 (matrin 3)
- TPM3 (tropomyosin 3)
- HNRNPDL (heterogeneous nuclear ribonucleoprotein D like)
- ICAM1 (intercellular adhesion molecule 1)
- CANX (calnexin)
- ARF4 (ARF GTPase 4)
- SUCO (SUN domain containing ossification factor)
- HELZ (helicase with zinc finger)
- DNAJC3 (DnaJ heat shock protein family (Hsp40) member C3)
- SRP54 (signal recognition particle 54)
- BCLAF1 (BCL2 associated transcription factor 1)
- PPP2R2A (protein phosphatase 2 regulatory subunit Balpha)
- USP9X (ubiquitin specific peptidase 9 X-linked)
- RBM39 (RNA binding motif protein 39)
- NCKAP1 (NCK associated protein 1)
- RLF (RLF zinc finger)
- FOS (Fos proto-oncogene, AP-1 transcription factor subunit)
- NPM1 (nucleophosmin 1)
- VMP1 (vacuole membrane protein 1)
- ABL2 (ABL proto-oncogene 2, non-receptor tyrosine kinase)
- HSPA9 (heat shock protein family A (Hsp70) member 9)
- OPTN (optineurin)

Decreased expression (100):
GAPDH, VIM, MT2A, COL1A1, HLA-B, TIMP3, TMSB10, COL1A2, FRMD4A, PSD3, B2M, IFI6, FTL, STAT1, PARP14, FAM20C, RPLP1, CDH13, ZBTB20, IFI16, SP100, TMEM178B, LOXL2, ITPR1, RPL35A,
NAV1, TPT1, NRP1, ENO1, MAGI2, AGAP1, PITPNC1, S100A6, MTSS1, ZMYND8, NPAS2, SPARC, CAVIN1, ARL4C, HLA-A, ZEB1, PCBP3, IFITM3, ABCA1, HLA-C, IER3, APCDD1L, TIMP1, RPS21, HPCAL1,
ZNFX1, TGFBI, MARCKS, RNF213, PALM2AKAP2, IFIH1, MEF2A, XAF1, EML5, SSH1, RPL34, RPS19, FHIT, ACTG1, IGFBP5, RRBP1, PMP22, RPL28, S100A10, LRRFIP1, EIF2AK2, SEC61G, DLG1, HSP90B1, RPLP2,
ARPC2, IL1B, ASAP1, TPM1, RPL37A, OXR1, VCL, GLIS3, JARID2, OSMR, GNAS, TMEM158, RIGI, IFITM1, IFI44L, EGFR, DNAAF9, HS3ST3A1, IGFBP3, S100A9, P4HA2, EXT1, IQCJ-SCHIP1, PNRC1, WWTR1
